Organism: Homo sapiens
Source: Enrichr library LINCS L1000 Chem Pert
Set type: genes differentially expressed after treatment with a drug or compound
Resource: https://clue.io/

Up-regulated or higher (54):
TALDO1, IL22RA1, CHAC1, ETV2, TOR1AIP1, DYRK1B, DSG2, NAXD, ABR, KCNJ16, H2BC8, GYS1, GSDME, CBFA2T2, LRP3, BET1, CHD8, KLHL26, WASHC4, CELSR3, COPS8, AICDA, DUSP22, STK10, WSB1,
BHLHE40, AKR1C1, CRLF1, CACYBP, PPP1R14B, TCERG1, COMMD8, PROS1, CLCN7, RELB, FFAR2, COPS7B, ASCL1, UGCG, ARHGEF18, ZNF132, ASAP2, ASRGL1, BTF3P11, LOX, FAM120A, FUBP1, PPFIBP1, RTN3, VCAM1,
HTR3A, TANC2, KLHL23, BATF

Down-regulated or lower (29):
AMD1, ASGR1, ATP6V0C, BAD, BAHD1, CACNA1I, CALML4, CAMSAP1, CASP1, CCND3, CD47, COX7C, CREBBP, DSC3, DYNLL1, EED, FPGS, GABRG2, GABRR2, GFI1B, GHRHR, GP9, IDE, LPGAT1, MAOB,
PTBP2, PTPN21, STAT5B, TIMM9

Gene set: CPC018 MCF7 24H-pd 102807-10.0
